# Bruceantin

Organism: Homo sapiens
Source: Enrichr library LINCS L1000 Chem Pert Consensus Sigs
Set type: genes differentially expressed after treatment with a drug or compound
Resource: https://maayanlab.cloud/sigcom-lincs/#/Download

Up-regulated or higher (242):
SOBP TP53BP2 DNAJC2 FOSL1 VAPA EGR1 NUP88 MTMR6 MAPK1IP1L DDAH1 PER1 TKTL1 GPATCH8 DDX56 NFE2L2 CCN1 TNFRSF12A EIF2B2 EGR3 GCH1 NOVA1 LTB JUN WDR33 WTAP
PPM1D STX1A KMO KRT17 DNAJB2 PSPC1 AREG CDK1 F2RL1 NFKB2 ZFR IL32 CGRRF1 ADO TBX3 KYNU RBM34 THUMPD2 RRP8 KLK10 FEZ1 NGDN GALE CDK7 INPP1
ASCC3 TSG101 NAA16 EIF1B CIRBP FOSB TUFT1 ATF6 DDIT3 SCAND1 RCBTB2 BEX3 TSC22D1 RSRC2 SIK3 PHF3 PPFIBP2 SDC4 ISG20 NOC3L ALKBH1 MAL PPP2R2A PENK SMC4
SELE BUD31 RLF POLD4 IRS2 SRSF11 EPHA4 ERBB4 LTF PTBP2 BTG3 JMJD1C CHMP4A ARFIP2 HES1 STAT1 TRMT13 YKT6 CHD1 BCL3 SNW1 LPXN ANKRD28 RIOK3 TEX10
SIRT1 ZNF451 NRIP1 IER2 PMAIP1 MKLN1 CCNH IFIH1 PHLDA2 DDB2 ALAS1 CX3CR1 CADM1 INTS6 TCF12 RNMT KDM5B CYP1A1 NUP58 RELB TOMM34 ANKRD12 TERF2IP SQSTM1 CRY1
NR4A3 KLF5 ZNF804A KMT5B PFDN2 NR1D2 GEM UBAP2 GSPT2 RPP38 CEBPD FAM216A TNFAIP3 LMO3 METTL18 PPP1R15A HMMR ABAT EFNA1 TIPARP ZC3H11A AMOTL2 CXCL3 JUNB ODC1
UBR4 C3 ZNF410 WEE1 SLC35F2 LIMA1 AFG2B CLK4 SLC12A2 CCL2 NINJ1 KDM6A BIRC2 SNAPC1 PHLDA1 SOX9 DDX60 RBKS NFKBIB YTHDC1 SCAF8 ORC5 DUSP14 RASGRP1 WDR26
ASPA RAE1 LIF CCNL1 RIOK2 PPP2R3C RCHY1 RRP15 POLR3C JMJD6 TOGARAM1 ETS1 MTRR TSPAN4 PER2 NFKB1 DDX47 CDH6 COG4 EIF6 TAF2 CNOT4 IFRD1 UPF3B LYST
FRY USP15 EHD1 GADD45A ETNK1 NFKBIA PLA2G4C IMPA1 INTS12 PTGS2 ATF3 FHL2 CDKN2AIP DLX2 CHTOP DDX10 UBE2C REL OASL BIRC3 RSF1 SLC16A6 CCL20 ING3 CXCL8
ARID4B TAF7 ARID5B IKBKE VCAM1 EZH2 DUSP6 DUSP8 UTP14A PCF11 RRAS2 HCFC2 ATF1 EGR2 PPL CD8A ZFP36

Down-regulated or lower (248):
ABHD2, ACLY, ACTB, ADAM9, AIDA, AKR1C1, AKR1C2, AKR1C3, AKT1, ALDH5A1, AMIGO2, ANO10, ANXA4, AP2M1, APLP2, APP, ARPC1B, ATP1B3, ATP6AP1, B4GAT1, BABAM1, BACE2, BAG3, BCAP31, BCAT1,
BLVRB, C1GALT1C1, C1QB, CA12, CALHM2, CALU, CAPG, CBS, CBX1, CCNG1, CD46, CD74, CDK2AP1, CETN2, CHST12, CHST15, CKAP4, CLIC1, COL4A1, CPOX, CRABP2, CRTAP, CRYZ, CSTA, CTSB,
CTSD, CTSH, CTSL, CTSZ, CYB5R3, DDIT4, DEFB1, DNAJB1, DNASE1L1, DPYSL2, ECI2, EIF4EBP1, EMP2, ENO2, ERP29, FABP5, FAM114A1, FAM3C, FASN, FDFT1, FHL1, FHOD3, FKBP1A, G6PD, GALNT12,
GDI2, GLB1, GLUL, GM2A, GNAI2, GNPTAB, GNS, GPD1L, GPI, GRN, GSR, HEBP2, HEXB, HMGB3, HNRNPAB, HS3ST1, HSP90B1, HSPA1A, HSPA6, HSPA8, HSPD1, HSPE1, ICMT, IDH1, IDH2,
IDI1, IMPA2, INSIG1, IRAK1, ITGB1BP1, KAZN, KCTD12, KDELR3, LAMP1, LAPTM4B, LASP1, LBH, LBR, LEPROT, LGMN, LIPA, LITAF, LPCAT1, LPCAT4, LRP8, LRPAP1, MAT2A, MATN2, MBOAT7, MCUB,
METTL9, MGST3, MKNK2, MLEC, MLLT11, MMP12, MPZL1, MSX1, MT1M, MTHFD2, MYCBP, NAGA, NARF, NES, NIPSNAP1, NME4, NPC2, NQO2, NR2F6, NSDHL, NUCB1, NUP43, OAT, P4HA2, P4HB,
PAPSS1, PARP1, PCBD1, PDIA3, PDIA4, PDIA6, PFN2, PGD, PGK1, PHGDH, PIR, PKM, PLBD1, PLOD1, PLOD2, PPM1H, PPP1R3C, PPT1, PRDX1, PRDX4, PRMT2, PROM1, PSAP, PSAT1, PSMD2,
PYCR1, PYGL, QPRT, RAB11A, RAB40B, RARRES1, RBP1, RCN1, RCN2, REXO2, RNASE1, RNASET2, RNF130, RPA1, RPL10, SARAF, SCARB2, SCD, SDC2, SEC14L1, SEMA3F, SEMA4C, SERPINH1, SLC10A3, SLC19A1,
SLC25A6, SLC26A2, SLC39A6, SLC39A8, SNX10, SPARC, SQLE, STARD7, TBC1D16, TBC1D9, TFRC, TIMELESS, TKT, TLE1, TM9SF2, TMEM109, TMEM14A, TMEM164, TMEM165, TMEM230, TMEM243, TMEM97, TNFSF10, TPM2, TPM4,
TSEN34, TSPAN13, TSPAN14, TSPAN3, TUBA1A, TUBB, TUBG1, TWF2, TXN, UBE4B, UCHL1, UCP2, UNG, URI1, USP46, VAT1, VKORC1, VLDLR, VOPP1, WIPI1, XPOT, ZC3HAV1, ZDHHC7
